Roxadustat_A-172
Homo sapiens, Harmonizome dataset Tahoe Therapeutics Tahoe 100M Perturbation Atlas

Roxadustat perturbation in A-172 cell line (Tahoe Therapeutics)

Set type: drug perturbation
Association: gene-drug perturbation associations by differential expression of gene following drug perturbation
Measurement: gene expression by RNA-seq

Increased expression (100):
- ABCA1 (ATP binding cassette subfamily A member 1)
- TRIO (trio Rho guanine nucleotide exchange factor)
- AHNAK (AHNAK nucleoprotein)
- AKAP12 (A-kinase anchoring protein 12)
- SERPINE1 (serpin family E member 1)
- FBN1 (fibrillin 1)
- LOXL2 (lysyl oxidase like 2)
- LOX (lysyl oxidase)
- NDRG1 (N-myc downstream regulated 1)
- FNDC3B (fibronectin type III domain containing 3B)
- PGK1 (phosphoglycerate kinase 1)
- FLNB (filamin B)
- PLOD2 (procollagen-lysine,2-oxoglutarate 5-dioxygenase 2)
- SOD2 (superoxide dismutase 2)
- DLG1 (discs large MAGUK scaffold protein 1)
- KCNMA1 (potassium calcium-activated channel subfamily M alpha 1)
- RUNX1 (RUNX family transcription factor 1)
- THBS2 (thrombospondin 2)
- UAP1 (UDP-N-acetylglucosamine pyrophosphorylase 1)
- SPTBN1 (spectrin beta, non-erythrocytic 1)
- AUTS2 (activator of transcription and developmental regulator AUTS2)
- APP (amyloid beta precursor protein)
- OGA (O-GlcNAcase)
- TNIP1 (TNFAIP3 interacting protein 1)
- MYOF (myoferlin)
- ATP13A3 (ATPase 13A3)
- SH3BP5 (SH3 domain binding protein 5)
- ELL2 (elongation factor for RNA polymerase II 2)
- EGLN1 (egl-9 family hypoxia inducible factor 1)
- DST (dystonin)
- P4HA1 (prolyl 4-hydroxylase subunit alpha 1)
- SDK1 (sidekick cell adhesion molecule 1)
- SPAG9 (sperm associated antigen 9)
- MYH9 (myosin heavy chain 9)
- KDM3A (lysine demethylase 3A)
- ZNF292 (zinc finger protein 292)
- CYLD (CYLD lysine 63 deubiquitinase)
- HELZ (helicase with zinc finger)
- SP3 (Sp3 transcription factor)
- KLF7 (KLF transcription factor 7)
- SEPTIN9 (septin 9)
- AKT3 (AKT serine/threonine kinase 3)
- CD109 (CD109 molecule)
- SLC5A3 (solute carrier family 5 member 3)
- ERO1A (endoplasmic reticulum oxidoreductase 1 alpha)
- ADAM17 (ADAM metallopeptidase domain 17)
- LDHA (lactate dehydrogenase A)
- RSAD2 (radical S-adenosyl methionine domain containing 2)
- ADAM9 (ADAM metallopeptidase domain 9)
- CRIM1 (cysteine rich transmembrane BMP regulator 1)
- NAMPT (nicotinamide phosphoribosyltransferase)
- P4HA2 (prolyl 4-hydroxylase subunit alpha 2)
- MAP4K4 (mitogen-activated protein kinase kinase kinase kinase 4)
- RAI1 (retinoic acid induced 1)
- XPO1 (exportin 1)
- IFIT3 (interferon induced protein with tetratricopeptide repeats 3)
- COL5A2 (collagen type V alpha 2 chain)
- NAV2 (neuron navigator 2)
- COL5A1 (collagen type V alpha 1 chain)
- YEATS2 (YEATS domain containing 2)
- MB21D2 (Mab-21 domain containing 2)
- ARRDC3 (arrestin domain containing 3)
- NBAS (NBAS subunit of NRZ tethering complex)
- PRELID2 (PRELI domain containing 2)
- WTAP (WT1 associated protein)
- SBF2 (SET binding factor 2)
- BNIP3L (BCL2 interacting protein 3 like)
- PICALM (phosphatidylinositol binding clathrin assembly protein)
- ITGA5 (integrin subunit alpha 5)
- IQGAP1 (IQ motif containing GTPase activating protein 1)
- RLF (RLF zinc finger)
- GPC6 (glypican 6)
- INSIG2 (insulin induced gene 2)
- C1D (C1D nuclear receptor corepressor)
- KMT2C (lysine methyltransferase 2C)
- YWHAQ (tyrosine 3-monooxygenase/tryptophan 5-monooxygenase activation protein theta)
- SSBP2 (single stranded DNA binding protein 2)
- ARL15 (ARF like GTPase 15)
- SLC22A23 (solute carrier family 22 member 23)
- ZEB1 (zinc finger E-box binding homeobox 1)
- DENND5A (DENN domain containing 5A)
- RICTOR (RPTOR independent companion of MTOR complex 2)
- AFAP1 (actin filament associated protein 1)
- HNRNPA2B1 (heterogeneous nuclear ribonucleoprotein A2/B1)
- FMNL2 (formin like 2)
- B4GALT5 (beta-1,4-galactosyltransferase 5)
- SLC8A1 (solute carrier family 8 member A1)
- MARCHF6 (membrane associated ring-CH-type finger 6)
- APAF1 (apoptotic peptidase activating factor 1)
- COL3A1 (collagen type III alpha 1 chain)
- TNFRSF10B (TNF receptor superfamily member 10b)
- ERRFI1 (ERBB receptor feedback inhibitor 1)
- HIVEP2 (HIVEP zinc finger 2)
- PKM (pyruvate kinase M1/2)
- ANKRD10 (ankyrin repeat domain 10)
- RNF24 (ring finger protein 24)
- DSCAM (DS cell adhesion molecule)
- ESYT2 (extended synaptotagmin 2)
- NT5C2 (5'-nucleotidase, cytosolic II)
- ENO1 (enolase 1)

Decreased expression (100):
VIM, S100A10, SPARC, PLAT, SUCNR1, MAP1B, GAPDH, TMSB10, CSTB, S100A6, DIRAS3, TPM4, ADAMTS6, HLA-B, PTMA, LMNA, TMSB4X, TUBB4B, IFITM3, RPS15, RPL28, MX2, CACNA2D3, HSP90B1, SLC38A1,
S100A4, KCNQ5, TBCA, ACTG1, RPS24, RPL35A, RPS8, DGKG, RPL34, PPDPF, CALM1, CENPF, HSPB1, CKAP4, RASAL2, YWHAB, PSMA7, RRBP1, RPS5, ASPM, RPS6, CBX3, RPLP1, EIF1, IARS1,
LY6E, TPT1, SMC4, FTL, HLA-C, HMGB1, PPIB, S100A11, GNAS, CCND1, PFN1, TMEM158, CYB5R3, POTEF, ALCAM, KRT81, NUCB2, AKAP9, ISG15, RPS23, NIBAN1, CALM2, TIMP2, EHBP1, CCM2,
RPS14, DSTN, CRK, HM13, CYTH3, ZBTB20, BPTF, LOC112694756, IFI27, RPL32, RPL9, CHCHD2, NPR2, BAZ1B, CENPK, MBNL1, THY1, RIGI, SPDL1, RAI14, ARPC5, CD151, ASTN2, COX4I1, RACK1
